HSD17B10
Homo sapiens, Harmonizome dataset LINCS L1000 CMAP CRISPR Knockout Consensus Signatures

hydroxysteroid (17-beta) dehydrogenase 10. This gene encodes 3-hydroxyacyl-CoA dehydrogenase type II, a member of the short-chain dehydrogenase/reductase superfamily. The gene product is a mitochondrial protein that catalyzes the oxidation of a wide variety of fatty acids and steroids, and is a subunit of mitochondrial ribonuclease P, which is involved in tRNA maturation. The protein has been implicated in the development of Alzheimer disease, and mutations in the gene are the cause of 17beta-hydroxysteroid dehydrogenase type 10 (HSD10) deficiency. Several alternatively spliced transcript variants have been identified, but the full-length nature of only two transcript variants has been determined. [provided by RefSeq, Aug 2014] (NCBI Entrez Gene Database, 3028)

Link: https://ncbi.nlm.nih.gov/gene/3028
Set type: gene perturbation
Association: gene-gene associations by differential expression of gene A following perturbation of gene B
Measurement: gene expression by L1000 assay

Increased expression (249):
OLFM4, LGALS13, ARG2, CASP10, MDK, PGGHG, GLOD4, LEF1, NID1, IFIT1, MX1, CTSZ, TSPAN8, IFI16, IFI44, SIRT3, IL13RA2, DUOX2, CXCL10, BST2, ALDH2, PSAT1, SPINK1, MOXD1, CHAC1,
ANKS1B, LGALS3BP, SNAP25, ZFP36L2, UXS1, PCP4, LTB, ITPR3, GULP1, IL27RA, IARS2, SERINC5, CXCL11, ASNS, G0S2, EPCAM, CD55, CIAO3, JCHAIN, PAGE4, MYH10, CD46, NEFH, PCMTD2, PDGFRA,
MGAT4B, FBLN1, WNK1, IFI44L, FABP1, COL11A1, ETS2, LGR5, GSDMB, NPY, CRISPLD2, ISG15, TADA2A, SEC31A, PKP4, MX2, MME, CDC42EP3, SULT1C2, PAK1, ATP10B, BMP4, HLA-F, RPS4Y1, CNBP,
GIMAP4, RSAD2, ZEB1, BRD4, ANXA3, SOS1, CEMIP, CCNG1, SCNN1A, LSM5, RNF38, TMC5, ZDHHC11, ACSL5, CLEC2B, MMP3, ZNF423, SYNE3, SARS1, WARS1, HSPG2, TYMS, COL18A1, VIL1, PTGIS,
UBE2E3, AKR1C3, SUN1, PIEZO1, CCN2, CLIC5, CHST11, MECOM, BEX1, ANKRD11, NDC80, STAT1, FGFR1, PNN, VDAC1, EXOC5, NEAT1, MELK, NXN, PLAT, HOXB6, MYRF, BTG3, USP7, CHEK1,
PIP5K1B, EIF6, GGH, PGD, MUC13, KRCC1, CXCL14, GOLGA8A, GAB2, MMP1, SLC12A7, YES1, TMEFF1, GARS1, NAV2, FZD6, RNF43, ARHGEF3, GPA33, STOML2, CLNS1A, HTR2B, CD1D, HLA-B, MMP11,
CTSE, CFB, MARCHF8, LY96, SST, STEAP1, PIDD1, ANP32E, LYPD1, SEMA3B, IVNS1ABP, LUM, TRIM22, STK24, DDR2, DMTF1, OAS3, FABP6, GNAS, FAM120A, LGALS2, SLC35E2B, ITGA6, ALB, S1PR4,
SEMA4D, REG1B, HOXD1, MERTK, GALNT6, TNFRSF1B, SEPTIN11, DPEP1, HBEGF, ESR1, HMGA1, COL16A1, DCN, TWSG1, METTL9, NUDT4, PRKCA, AOC1, AKAP8L, CDH17, TXLNA, SKIC2, SMCHD1, POLE2, AGRN,
CLTA, SI, RGCC, C2CD5, SCO2, GLG1, HLA-C, RAG1, JAG1, ENOPH1, ECPAS, MBD1, XPOT, CCL20, THAP9-AS1, NELL2, GNA11, OAS1, PRNP, ENO2, NFE2L3, LPIN2, DYNLL1, SH3TC1, GIMAP6,
GRP, PRDX2, PDCD10, GCNT3, ID1, ACP3, NINL, ELANE, LRRC15, CYTH1, REG1A, HERC5, CEL, SVIL, TMPRSS2, RAI14, SERPINA1, AZU1, MARCHF7, CERK, AURKB, CCP110, IFT57, GNPTAB

Decreased expression (250):
HOPX, SLPI, CP, AQP3, SCGB2A2, PROM1, CLU, TIMM22, CASP2, CSTA, HMGCS1, KYNU, PIP, BASP1, CA12, MMP9, SSR3, RARRES1, TNC, FOXC1, RNF167, ZNF91, KRT7, CNR1, CRYAB,
LITAF, MAP7, KMO, TMEM45A, LTF, FABP7, NDRG2, PTHLH, KRT17, H1-2, AQP4, KRT23, UPK1B, NPIPB3, SLC39A8, MS4A1, NNMT, SOX9, EIF2S3, PTK2, CHI3L2, PRKACB, BBOX1, MB, LIMCH1,
SLN, SERPINB5, DDX11, PPP1R3C, SERPINB2, S100A2, UGT2B28, ELF5, CCL18, TRMT2B, GUSBP3, ZNF652, TGM2, PMP22, WDR7, SERPINE2, C3, COBL, CXCL5, LYPD3, KRT6A, HTRA1, HERPUD1, TPBG, CYB5A,
ARL4C, IL18, INSM1, PLAGL1, SELENOP, SLC4A4, LPAR1, CDK14, SLC1A3, XYLT1, MAFB, AMIGO2, F3, IGFBP4, GATM, TENT5A, TYROBP, NRCAM, SDC2, AHNAK2, RGS13, NCALD, TFF3, THBD, FAM107A,
EIF5A, GALNT1, COXFA4L2, NFAT5, CD84, ADAMTS1, CPS1, CALR, TGFBI, DLK1, PHLPP1, HOMER3, QKI, COMT, LINC00623, CLEC3B, CD81, MGLL, PERP, FTO, SYNE1, HP, GPRC5A, SCGB1D2, MS4A4A,
CSRP2, SLC15A2, SDF2L1, ARHGAP29, MEF2C, DCLK1, WASL, PER2, PLOD2, FMO3, ATP8B1, SERPING1, TRIM29, SSBP2, PRPS1, FCGR2B, S100A9, PKM, TSC22D2, PLK1, TFPI, TSPO, GLDC, TMT1A, TTN,
GPM6B, ALDH1A3, GAL, CD163, RFTN1, HILPDA, KRT10, BAALC, SKAP2, ZBED2, MPHOSPH8, MAGT1, FOXD1, FGF1, ZNF264, AMACR, CD14, TMSB15A, CTNNB1, HNRNPL, ACTA1, SPINK2, SLC17A5, WWOX, SWAP70,
SLC1A2, LAT2, RASGRP3, PLCG2, FJX1, IRAG2, ZNF226, CYP2A6, RNF125, ACKR3, CNOT4, MFAP3L, GFAP, BPIFA1, HSD17B7, ANKRD13C-DT, KRT5, NEBL, SCARA3, PADI2, MYBPC1, VAV3, HMGCS2, AQP1, TTYH1,
SAT1, SOBP, METRN, GPM6A, REL, SLC12A2, SLC2A10, NXT2, CHP1, CXCL12, GPRC5C, ITM2A, PRDX1, KRT14, GLA, OSMR, PDLIM3, PI3, NDRG1, SETBP1, S100A8, FGB, CDH2, MT3, INHBB,
MAN1C1, RRAGD, DAB2, S100P, CHST7, COG7, MSMO1, PHACTR1, RABAC1, SIX2, DIO2, PIGB, KRT6B, CLDN10, CTSD, PTK2B, HSD17B10, DHRS2, H2AC8, GTF2H3, PMP2, NPR3, CST6, DNAJB4, ALCAM
